Gene set: CRCGN011_HEPG2_24H:N16
Species: Homo sapiens
Database: Harmonizome dataset Carcinogenome Chemical Perturbation Carcinogenicity Signatures
Description: 2-(4-amino-2-nitroanilino)ethanol 2.66 um perturbation at 24 h in HEPG2 (Carcinogenome)
Set type: small molecule perturbation
Association: gene-small molecule perturbation associations by differential expression of gene following small molecule perturbation
Measurement: gene expression by L1000 assay

Increased expression (52):
- TIAM1 (TIAM Rac1 associated GEF 1)
- INPP4B (inositol polyphosphate-4-phosphatase type II B)
- RELB (RELB proto-oncogene, NF-kB subunit)
- CXCL2 (C-X-C motif chemokine ligand 2)
- HERC6 (HECT and RLD domain containing E3 ubiquitin protein ligase family member 6)
- STIMATE (STIM activating enhancer)
- MEF2C (myocyte enhancer factor 2C)
- NUDT9 (nudix hydrolase 9)
- NOSIP (nitric oxide synthase interacting protein)
- CHN1 (chimerin 1)
- LCN2 (lipocalin 2)
- SRC (SRC proto-oncogene, non-receptor tyrosine kinase)
- IKBKE (inhibitor of nuclear factor kappa B kinase subunit epsilon)
- COQ8A (coenzyme Q8A)
- DYNLT3 (dynein light chain Tctex-type 3)
- CLPX (caseinolytic mitochondrial matrix peptidase chaperone subunit X)
- POLR2K (RNA polymerase II, I and III subunit K)
- LAMB3 (laminin subunit beta 3)
- NFATC4 (nuclear factor of activated T cells 4)
- PARP4 (poly(ADP-ribose) polymerase family member 4)
- TRAT1 (T cell receptor associated transmembrane adaptor 1)
- RAMP3 (receptor activity modifying protein 3)
- DSCC1 (DNA replication and sister chromatid cohesion 1)
- GPER1 (G protein-coupled estrogen receptor 1)
- RALGDS (ral guanine nucleotide dissociation stimulator)
- BAMBI (BMP and activin membrane bound inhibitor)
- CCL21 (C-C motif chemokine ligand 21)
- NUDT1 (nudix hydrolase 1)
- ANKRD55 (ankyrin repeat domain 55)
- CYCS (cytochrome c, somatic)
- CCL20 (C-C motif chemokine ligand 20)
- CRYGB (crystallin gamma B)
- EXOSC4 (exosome component 4)
- UBE2V2 (ubiquitin conjugating enzyme E2 V2)
- ARHGAP15 (Rho GTPase activating protein 15)
- CHI3L2 (chitinase 3 like 2)
- ROBO4 (roundabout guidance receptor 4)
- CHEK2 (checkpoint kinase 2)
- NEIL3 (nei like DNA glycosylase 3)
- EMID1 (EMI domain containing 1)
- PPA2 (inorganic pyrophosphatase 2)
- COCH (cochlin)
- CTF1 (cardiotrophin 1)
- RALYL (RALY RNA binding protein like)
- UBASH3A (ubiquitin associated and SH3 domain containing A)
- CD2 (CD2 molecule)
- TNIP1 (TNFAIP3 interacting protein 1)
- NTAQ1 (N-terminal glutamine amidase 1)
- IPCEF1 (interaction protein for cytohesin exchange factors 1)
- MICALL2 (MICAL like 2)
- ARL6IP5 (ARF like GTPase 6 interacting protein 5)
- CD4 (CD4 molecule)

Decreased expression (49):
POLR2I, CCDC86, GDF15, KDM3A, ZNF586, SCAND1, SLC35F2, ST6GALNAC2, CDC20, VAT1, HMG20B, PSRC1, DNAJA3, NR2F6, TCTN1, PCNA, DNAJC15, OXA1L, PRPF4, MAP4K4, SNX11, MTX1, SUCO, PEG10, ZNF587B,
NRIP1, ANAPC2, YAP1, HLA-DMA, CUTA, POGLUT2, ZNF587, BLVRB, ZNF304, PHOSPHO2-KLHL23, PROS1, RAB17, UBA5, WRN, MSANTD2, SUPV3L1, ATP7A, PLA2G12A, HECTD3, EEF2KMT, FRY, LASP1, KXD1, PCDHGA3
